SPATA25
Homo sapiens, Harmonizome dataset CM4AI KOLF21J CRISPRi Gene Perturbation Atlas

spermatogenesis associated 25 (NCBI Entrez Gene Database, 128497)

Set type: gene perturbation
Association: gene-gene perturbation associations by differential expression of gene A following perturbation of gene B
Measurement: gene expression by RNA-seq

Increased expression (222):
ACTL8, CXCL2, TMEM71, GLRA3, CBY3, OCSTAMP, OC90, MUC22, MPL, FAM86B2, ADH1A, DDN, LOC390937, FAM90A26, FAM167A, OR52H1, ENTHD1, SPAM1, BTC, DGAT2L6, PRDM16, BMP2, BMP5, MAGEC3, CACNG3,
ZFP36, GPRC5A, MMP10, IFITM10, ADAM20, PADI6, NEUROD2, NFE2, KRTAP13-4, FOXN4, ASGR2, SPACA5, ITIH2, RTP2, ZNF804B, FGF4, ANXA2R, TGM1, MSX1, OR2I1, SPACDR, CFAP157, DNAAF8, PLAAT4, SEPTIN4,
STING1, TLE7, RAG2, MPIG6B, DEFB131B, ITPRID1, EPCIP, GNG14, TEX53, NOTCH2NLB, LOC122526780, SMIM45, EZHIP, IQCN, RAX2, RHCG, FMO2, LGSN, SHC4, OR10AG1, UTS2, SPDYE17, LECT2, APOBEC1, CIMAP2,
ASIC4, DLK1, SLC22A1, PKD2L1, TAF9B, SMPX, PROZ, BDKRB1, CMKLR1, MAGIX, BHLHE41, OVOL3, DRD2, AMN, CXCR4, TPPP3, SCNN1B, THTPA, VAV1, SDS, RAD51AP2, MESP1, SUPT20HL1, OR56A3, RAD21L1,
PENK, KRT222, HELT, LCN2, MUC17, CBX8, BCO1, TEX19, SCARF2, LRRC18, OCM, FGG, PLCL1, TRADD, ZC3H12D, SLC52A1, COL9A2, EREG, CTSF, PHOX2A, NPAS4, ANKRD33, NIM1K, ARHGAP40, SAP25,
SEZ6L, EPX, SLITRK2, PXT1, MB, ITGAX, TMIGD3, ADAP1, CTSO, UFSP1, SEMG1, CCL27, LRRC32, ANKRD2, KPNA7, CLEC1A, DEFB135, CD80, IER5L, ASAH2, SOX10, CYB561D1, SPDYE2, PTGDS, SLC16A6,
TRIM47, FES, XIRP2, LSMEM2, ADAMTS6, ZC3H8, KEAP1, ANO9, RNF40, TDRKH, TSHZ2, BAZ2B, TAF2, LCORL, FNTA, SLC22A15, GRID2IP, GID4, ST8SIA1, IRF4, TSNAXIP1, CISH, ZNF507, SEMA6A, MTCL3,
UBALD2, C2, BAAT, TNFSF13, STKLD1, COX7A1, CHRNA5, WDSUB1, GFOD1, ACSS2, SLC7A6OS, NUDT16, VPS13B, PARP1, INPP4A, GNB5, FAM217A, PTK7, MYH14, RPL34, PRRC2B, SERINC5, PRR16, NFATC1, CDK7,
WRN, NPFFR2, IL15RA, TBCC, PUS7L, PGLS, NCOR2, PPDPF, SF3B2, DNASE1L1, ELOF1, TAFA5, CLCN2, DNTTIP1, MYBL1, DVL3, FUBP1, ADGRV1, PSME2, APELA, THBS4, TEAD2

Decreased expression (131):
- ZEB1 (zinc finger E-box binding homeobox 1)
- PSD (pleckstrin and Sec7 domain containing)
- C22orf23 (chromosome 22 open reading frame 23)
- DNAH6 (dynein axonemal heavy chain 6)
- GABRQ (gamma-aminobutyric acid type A receptor subunit theta)
- ST8SIA5 (ST8 alpha-N-acetyl-neuraminide alpha-2,8-sialyltransferase 5)
- MXRA5 (matrix remodeling associated 5)
- WNT3 (Wnt family member 3)
- CLDN18 (claudin 18)
- SLC4A3 (solute carrier family 4 member 3)
- KISS1R (KISS1 receptor)
- SCN3B (sodium voltage-gated channel beta subunit 3)
- SACK1A (scaffolding CK1 anchoring protein A)
- MMP3 (matrix metallopeptidase 3)
- ACTG2 (actin gamma 2, smooth muscle)
- LRRTM1 (leucine rich repeat transmembrane neuronal 1)
- LRRC55 (leucine rich repeat containing 55)
- ABCA4 (ATP binding cassette subfamily A member 4)
- PPP1R3D (protein phosphatase 1 regulatory subunit 3D)
- CHRNB4 (cholinergic receptor nicotinic beta 4 subunit)
- NRGN (neurogranin)
- GABRA1 (gamma-aminobutyric acid type A receptor subunit alpha1)
- YY2 (YY2 transcription factor)
- HAS1 (hyaluronan synthase 1)
- TNS4 (tensin 4)
- CD200R1L (CD200 receptor 1 like)
- ADAD2 (adenosine deaminase domain containing 2)
- ZSCAN22 (zinc finger and SCAN domain containing 22)
- H4C11 (H4 clustered histone 11)
- FAM178B (family with sequence similarity 178 member B)
- SLC25A2 (solute carrier family 25 member 2)
- WDR64 (WD repeat domain 64)
- GPR83 (G protein-coupled receptor 83)
- GDF5 (growth differentiation factor 5)
- WDR93 (WD repeat domain 93)
- UNC93A (unc-93 homolog A)
- CPHXL2 (cytoplasmic polyadenylated homeobox like 2)
- ILDR1 (immunoglobulin like domain containing receptor 1)
- SLC51B (SLC51 subunit beta)
- DRD4 (dopamine receptor D4)
- AKR1D1 (aldo-keto reductase family 1 member D1)
- IRGM (immunity related GTPase M)
- PCDHB13 (protocadherin beta 13)
- HOGA1 (4-hydroxy-2-oxoglutarate aldolase 1)
- IL1RAPL2 (interleukin 1 receptor accessory protein like 2)
- ASB18 (ankyrin repeat and SOCS box containing 18)
- SLC15A2 (solute carrier family 15 member 2)
- AP1G2 (adaptor related protein complex 1 subunit gamma 2)
- NAGA (alpha-N-acetylgalactosaminidase)
- HINT2 (histidine triad nucleotide binding protein 2)
- JAG2 (jagged canonical Notch ligand 2)
- PNMA2 (PNMA family member 2)
- CFAP58 (cilia and flagella associated protein 58)
- KBTBD11 (kelch repeat and BTB domain containing 11)
- ORC4 (origin recognition complex subunit 4)
- ADCY2 (adenylate cyclase 2)
- SSBP2 (single stranded DNA binding protein 2)
- PREP (prolyl endopeptidase)
- C20orf203 (chromosome 20 open reading frame 203)
- HAPLN1 (hyaluronan and proteoglycan link protein 1)
- ADGRB2 (adhesion G protein-coupled receptor B2)
- C11orf71 (chromosome 11 open reading frame 71)
- AQP11 (aquaporin 11)
- CACNG6 (calcium voltage-gated channel auxiliary subunit gamma 6)
- SLIT1 (slit guidance ligand 1)
- PIAS2 (protein inhibitor of activated STAT 2)
- SEC24B (SEC24 homolog B, COPII component)
- COMMD4 (COMM domain containing 4)
- FNDC10 (fibronectin type III domain containing 10)
- BBOX1 (gamma-butyrobetaine hydroxylase 1)
- CDC123 (cell division cycle 123)
- PCDHB3 (protocadherin beta 3)
- DUSP19 (dual specificity phosphatase 19)
- LMO2 (LIM domain only 2)
- EMC6 (ER membrane protein complex subunit 6)
- TAFA1 (TAFA chemokine like family member 1)
- H2BC10 (H2B clustered histone 10)
- NHSL2 (NHS like 2)
- DCXR (dicarbonyl and L-xylulose reductase)
- ASTE1 (asteroid structure-specific endonuclease 1)
- HTR2C (5-hydroxytryptamine receptor 2C)
- MPC1 (mitochondrial pyruvate carrier 1)
- TRAK2 (trafficking kinesin protein 2)
- DCX (doublecortin)
- MYO1F (myosin IF)
- ERC2 (ELKS/RAB6-interacting/CAST family member 2)
- FSCN1 (fascin actin-bundling protein 1)
- PTCHD1 (patched domain containing 1)
- LRCH3 (leucine rich repeats and calponin homology domain containing 3)
- PTPDC1 (protein tyrosine phosphatase domain containing 1)
- RBIS (ribosomal biogenesis factor)
- PIF1 (PIF1 5'-to-3' DNA helicase)
- RASSF5 (Ras association domain family member 5)
- ZNF879 (zinc finger protein 879)
- RALGPS1 (Ral GEF with PH domain and SH3 binding motif 1)
- FAM193B (family with sequence similarity 193 member B)
- PVR (PVR cell adhesion molecule)
- PPM1G (protein phosphatase, Mg2+/Mn2+ dependent 1G)
- SBK2 (SH3 domain binding kinase family member 2)
- DGKQ (diacylglycerol kinase theta)
- HLA-DQB1 (major histocompatibility complex, class II, DQ beta 1)
- UBE2QL1 (ubiquitin conjugating enzyme E2 QL1)
- GPATCH4 (G-patch domain containing 4 (gene/pseudogene))
- SPOCD1 (SPOC domain containing 1)
- IGFBP5 (insulin like growth factor binding protein 5)
- OGDHL (oxoglutarate dehydrogenase L)
- SPRYD7 (SPRY domain containing 7)
- VLDLR (very low density lipoprotein receptor)
- CCHCR1 (coiled-coil alpha-helical rod protein 1)
- LRRC58 (leucine rich repeat containing 58)
- TMEM35B (transmembrane protein 35B)
- MSRB3 (methionine sulfoxide reductase B3)
- DIP2B (DIP2 acetate--CoA ligase B (putative))
- LGALS1 (galectin 1)
- RPL36AL (ribosomal protein L36a like)
- CFAP77 (cilia and flagella associated protein 77)
- SLC46A1 (solute carrier family 46 member 1)
- CDH6 (cadherin 6)
- CAMK1G (calcium/calmodulin dependent protein kinase IG)
- ZFYVE19 (zinc finger FYVE-type containing 19)
- PLS1 (plastin 1)
- MYO5A (myosin VA)
- FSTL4 (follistatin like 4)
- STIM2 (stromal interaction molecule 2)
- HDHD2 (haloacid dehalogenase like hydrolase domain containing 2)
- B4GALT4 (beta-1,4-galactosyltransferase 4)
- WHR1 (winged helix repair factor 1)
- PGGHG (protein-glucosylgalactosylhydroxylysine glucosidase)
- ACACA (acetyl-CoA carboxylase alpha)
- CTBS (chitobiase)
- EXOSC5 (exosome component 5)
